CPC017 MCF7 6H-chlorpromazine-10.0
Homo sapiens, Enrichr library LINCS L1000 Chem Pert

Set type: genes differentially expressed after treatment with a drug or compound
Resource: https://clue.io/

Up-regulated or higher (39):
ACSL1, ACTB, ADCY9, ADH5, AMZ2, ANKRD12, ARF4, BRD3OS, CACYBP, CBFA2T2, CCR3, CD81, CDC14B, CDC20, CDHR1, CFH, CHN2, CHRNG, CIZ1, CLN3, CLTA, COL1A1, CYBB, DPM2, EP300,
ERLIN1, FBLN1, FMO2, LSM14A, MARS1, NOTCH1, NR0B1, NR0B2, OLFML2B, RASGRF1, RETREG2, RUSF1, SORBS3, SPP1

Down-regulated or lower (8):
BABAM2, DDR1, FKBP14, HS3ST1, IQCC, LPGAT1, NPR2, SESN1
